Organism: Homo sapiens
Source: Enrichr library LINCS L1000 Chem Pert
Set type: genes differentially expressed after treatment with a drug or compound
Resource: https://clue.io/

Up-regulated or higher (74):
AGRN, APBA1, APOE, ARIH1, ARL4A, ASGR1, ATRAID, BMP10, BSPRY, C11orf71, CALU, CAPN10, CASP1, CDK10, CLDN15, COL14A1, COL19A1, COPZ1, CUL9, CYP51A1, DDB2, DICER1, DIMT1, DTNA, ECEL1,
ELAVL2, EPOR, EVL, FBXO9, GMFB, GNL3L, HAVCR1, HCK, HSF4, HSPA13, HSPH1, HTR2C, HTR3A, IGHM, IKBKB, IMPG1, ITIH4, ITPR2, KLHL26, KRT4, MAP1A, MELK, MSX1, NOX4, NPM1,
NTRK2, NUSAP1, PHGDH, PRCP, PRMT2IP, PRPF18, PSMA2, PTK2B, PWP1, SEC63, SH3BP5, SLC14A2, SLC5A6, SMG7-AS1, STIMATE, TAOK1, TCERG1, TLCD3A, ZNF783, ZNF787, ZNF79, ZNHIT3, ZNHIT6, ZSCAN32

Down-regulated or lower (99):
- AAK1 (AP2 associated kinase 1)
- ABCA12 (ATP binding cassette subfamily A member 12)
- ACO2 (aconitase 2)
- ACOX1 (acyl-CoA oxidase 1)
- ADCY2 (adenylate cyclase 2)
- ADGRB1 (adhesion G protein-coupled receptor B1)
- ADRB2 (adrenoceptor beta 2)
- AK2 (adenylate kinase 2)
- ALDH18A1 (aldehyde dehydrogenase 18 family member A1)
- ALDH6A1 (aldehyde dehydrogenase 6 family member A1)
- ALDH9A1 (aldehyde dehydrogenase 9 family member A1)
- APBB2 (amyloid beta precursor protein binding family B member 2)
- APEH (acylaminoacyl-peptide hydrolase)
- APMAP (adipocyte plasma membrane associated protein)
- APOA1 (apolipoprotein A1)
- ARHGAP25 (Rho GTPase activating protein 25)
- ARMH3 (armadillo like helical domain containing 3)
- ASCL1 (achaete-scute family bHLH transcription factor 1)
- ATF4 (activating transcription factor 4)
- ATP2A3 (ATPase sarcoplasmic/endoplasmic reticulum Ca2+ transporting 3)
- ATP2B1 (ATPase plasma membrane Ca2+ transporting 1)
- ATRX (ATRX chromatin remodeler)
- AURKA (aurora kinase A)
- B3GALT1 (beta-1,3-galactosyltransferase 1)
- B3GNT3 (UDP-GlcNAc:betaGal beta-1,3-N-acetylglucosaminyltransferase 3)
- BAHCC1 (BAH domain and coiled-coil containing 1)
- BAHD1 (bromo adjacent homology domain containing 1)
- BBIP1 (BBSome interacting protein 1)
- BCAT1 (branched chain amino acid transaminase 1)
- BCL10 (BCL10 immune signaling adaptor)
- BMAL1 (basic helix-loop-helix ARNT like 1)
- C14orf93 (chromosome 14 open reading frame 93)
- C6orf62 (chromosome 6 open reading frame 62)
- CADM4 (cell adhesion molecule 4)
- CALR (calreticulin)
- CAMLG (calcium modulating ligand)
- CASKIN2 (CASK interacting protein 2)
- CASP10 (caspase 10)
- CCL18 (C-C motif chemokine ligand 18)
- CCT8L2 (chaperonin containing TCP1 subunit 8 like 2)
- CD164 (CD164 molecule)
- CD2BP2 (CD2 cytoplasmic tail binding protein 2)
- CDC14B (cell division cycle 14B)
- CHN2 (chimerin 2)
- CLN3 (CLN3 lysosomal/endosomal transmembrane protein, battenin)
- CLN5 (CLN5 lysosomal BMP synthase)
- CSGALNACT2 (chondroitin sulfate N-acetylgalactosaminyltransferase 2)
- DHRS2 (dehydrogenase/reductase 2)
- DNTTIP2 (deoxynucleotidyltransferase terminal interacting protein 2)
- DPF2 (double PHD fingers 2)
- DRD1 (dopamine receptor D1)
- DSCR4 (Down syndrome critical region 4)
- DSG2 (desmoglein 2)
- EFCAB11 (EF-hand calcium binding domain 11)
- EFHD1 (EF-hand domain family member D1)
- EHD1 (EH domain containing 1)
- EHMT1 (euchromatic histone lysine methyltransferase 1)
- EIF1AX (eukaryotic translation initiation factor 1A X-linked)
- EIF4B (eukaryotic translation initiation factor 4B)
- ELAVL4 (ELAV like RNA binding protein 4)
- EMX1 (empty spiracles homeobox 1)
- ENPP1 (ectonucleotide pyrophosphatase/phosphodiesterase 1)
- EPAS1 (endothelial PAS domain protein 1)
- ERGIC3 (ERGIC and golgi 3)
- FBXW10B (F-box and WD repeat domain containing 10B)
- FEZ2 (fasciculation and elongation protein zeta 2)
- FLAD1 (flavin adenine dinucleotide synthetase 1)
- FMO2 (flavin containing dimethylaniline monoxygenase 2)
- GABRA4 (gamma-aminobutyric acid type A receptor subunit alpha4)
- GAR1 (GAR1 ribonucleoprotein)
- GINS2 (GINS complex subunit 2)
- H4C4 (H4 clustered histone 4)
- HLA-DQB1 (major histocompatibility complex, class II, DQ beta 1)
- HLA-DRA (major histocompatibility complex, class II, DR alpha)
- IGF2R (insulin like growth factor 2 receptor)
- IGHA1 (immunoglobulin heavy constant alpha 1)
- IHH (Indian hedgehog signaling molecule)
- IL16 (interleukin 16)
- KIF14 (kinesin family member 14)
- MAPKBP1 (mitogen-activated protein kinase binding protein 1)
- METTL4 (methyltransferase 4, N6-adenosine)
- MIF (macrophage migration inhibitory factor)
- MLF1 (myeloid leukemia factor 1)
- NALF2 (NALCN channel auxiliary factor 2)
- NOC2L (NOC2 like nucleolar associated transcriptional repressor)
- NOS3 (nitric oxide synthase 3)
- PMAIP1 (phorbol-12-myristate-13-acetate-induced protein 1)
- PROS1 (protein S)
- PTGS1 (prostaglandin-endoperoxide synthase 1)
- PTPRC (protein tyrosine phosphatase receptor type C)
- RETREG2 (reticulophagy regulator family member 2)
- RPAP1 (RNA polymerase II associated protein 1)
- SATB1 (SATB homeobox 1)
- TACC2 (transforming acidic coiled-coil containing protein 2)
- TMEM230 (transmembrane protein 230)
- TMEM97 (transmembrane protein 97)
- TRAM2 (translocation associated membrane protein 2)
- TRIM2 (tripartite motif containing 2)
- USP14 (ubiquitin specific peptidase 14)

Gene set: CPC005 A549 24H-bntx maleate-10.0
